# CPC006 HA1E 24H-amiodarone hydrochloride-10.0

Organism: Homo sapiens
Source: Enrichr library LINCS L1000 Chem Pert
Set type: genes differentially expressed after treatment with a drug or compound
Resource: https://clue.io/

Up-regulated or higher (72):
ALX3, APOC4, ARHGAP28, ASGR2, ATXN2L, BATF, BAX, BHLHE40, BLCAP, BRCA2, CA12, CACNA1D, CACYBP, CASP6, CBFA2T2, CCDC144A, CCKAR, CCR9, CDK2, CDK4, CDS2, CEP83, CHMP2B, CLASP2, CLCN7,
CLEC1B, CLPX, COL1A1, CPSF7, CR2, CRBN, CRISP3, CRK, CYP39A1, DAZAP2, DDX18, DDX3X, DLGAP1, DLGAP4, DNAJC9, DPT, DSG2, DTNB, ELP4, EP400, FOXC2, FRS2, GMNN, GPR12, GRAMD2B,
GTF3A, HBS1L, HCN2, IGHM, JPT2, MSH6, NAP1L1, NAXD, NOTCH1, NRF1, NSUN7, PLS1, PMAIP1, POLR1HASP, PTK2B, RPL39L, RUVBL1, SLC25A46, SMC1A, TAX1BP1, WSB1, XRCC4

Down-regulated or lower (57):
IDH3G, MRPL24, ATG9A, NPAS1, ADSL, FMO2, PDGFRA, C1orf115, POU3F2, COL16A1, CLSTN1, SLC5A6, DRAM1, ANXA11, ME2, DYNLT1, SSBP2, KRT12, BCLAF1, ANKRA2, COCH, FLJ42627, ACADL, ARID5B, SEC63,
LHCGR, CDKN2D, RBCK1, CACNA1I, PTN, IDH3A, CCDC25, REX1BD, LAMC3, XBP1, AP3D1, AKAP13, TSKU, ABCB6, P2RY14, IFT122, EIF3M, LRRC15, GADD45B, AASS, P2RY2, BUB1, TAFAZZIN, KIR2DS5, AKT1,
AFF1, CCDC59, COPZ2, BBS9, PTPN21, PATJ, PSMC4
